# PEDS1

Organism: Homo sapiens
Source: CM4AI KOLF21J CRISPRi Gene Perturbation Atlas, Harmonizome

Up-regulated genes (248):
AANAT, AARS1, ABCA4, ABI1, AGXT2, ALOX15B, ALOXE3, ANKH, ANKRD22, ANKRD53, APOBEC4, AQP7, ARHGAP9, ASCL3, ASIC4, ASPA, ATP10B, ATP4B, BAG2, BDKRB2, BNIP3, BTN3A2, C16orf95, C8orf48, C8orf74,
CA5A, CAGE1, CARD18, CASQ1, CCDC198, CCL5, CCNI2, CD8A, CDH2, CFAP184, CFHR4, CHIT1, CHRDL2, CHRFAM7A, CHRNA7, CIB4, CIMIP4, CKM, CLDN23, CLEC19A, CLEC20A, CNR2, COL19A1, COLGALT2, CPA4,
CPED1, CRYZL2P-SEC16B, CXCL2, CXCR5, CXCR6, CYGB, CYS1, DAD1, DAO, DDX47, DEFB131B, DRC5, EBLN1, EFEMP2, EGR2, ERVFRD-1, ERVW-1, ETNPPL, F2, F5, FABP12, FATE1, FCGR2A, FCN3, FMO1,
FOXR1, GAB3, GAD1, GATA3, GDF9, GFI1B, GIN1, GJB3, GK3, GNAT2, GOLGA6B, GOLGA8Q, GOLGA8R, GP1BB, GPR135, GPR83, GRIN1, GSC, GSTT2B, H3C14, H4C12, HCN4, HLF, HMGCLL1, HPCA,
HRH1, HSD11B1, IFIT2, IGSF22, IMPG1, INSYN2A, ITGAL, ITK, JAML, JSRP1, KCMF1, KCNH4, KCNJ8, KCNK16, KCTD7, KMT2A, KRT80, LGALS4, LGALS9, LIPJ, LMNTD2, LRRC61, LY6G6D, LYST, MAGEB2,
MAGED4, MAP3K19, MAP3K7CL, MED12L, MFAP5, MFN2, MGP, MNX1, MS4A4E, MTHFD2L, MTHFSD, MTMR11, MTNR1B, MTRES1, MTRR, MTTP, MUC15, MYL7, MYZAP, NDFIP1, NDST4, NDUFAF1, NFKB1, NHLH1, NPIPA5,
NR2C2, NUAK2, NXF2B, OCSTAMP, OR10A6, OR14A16, OR14A2, OR1L6, OR51I2, OR56A4, OR56B2, OR5AN1, OTOF, OTOR, P2RX2, PADI1, PALMD, PCDHGA11, PCDHGA3, PDRG1, PELI3, PENK, PGA5, PGR, PHACTR3,
PHRF1, PI16, PIP, PITX2, PLA2G12B, PLAA, PLGLB1, PLVAP, PMPCB, POU2AF1, PPDPFL, PRAMEF4, PRDM13, PSKH2, PSMC3IP, PTGFR, PTGS2, PTPRH, PYM1, RASD1, RBM20, RGL1, RMC1, RNASE7, RNASE9,
RTL5, RTP4, RUBCNL, SATL1, SAXO6, SDCBP2, SEMA3G, SGCA, SGMS1, SHC3, SKIL, SLC26A3, SLC36A3, SLC6A20, SLC7A9, SLX1A, SMIM43, SOAT2, SPATA9, SPDEF, SSTR1, TAMALIN, TBX15, TCF21, TEKT2,
THEMIS, TIE1, TIMM29, TMEM184C, TMPRSS7, TSN, TSPAN16, TSPAN32, TSPAN8, TXNDC8, U2AF1L4, UBE2Q1, UBXN10, UQCRC1, USH1G, WNT9B, YIPF4, ZC2HC1A, ZFP30, ZNF217, ZNF512, ZNF99, ZYX
